# clopamide-3220

Organism: Homo sapiens
Source: Harmonizome dataset CMAP Signatures of Differentially Expressed Genes for Small Molecules
Set type: small molecule perturbation
Association: gene-small molecule associations by differential expression of gene following small molecule perturbation
Measurement: gene expression by microarray

Increased expression (99):
SDHB, GRIP2, VPS37A, KCNS1, AKAP7, TAPBP, PLCD1, EFR3B, NAALAD2, TMEM242, KCNAB2, LOXL3, LAMA4, CDK14, ESRRA, HOXA4, GEMIN7, SIRT5, PAX2, ARHGEF10, CASP4, DRD2, VWA5A, SEMA4F, ACADS,
NTN3, CLTA, APOM, RELB, MAP4K2, HSPB3, CPQ, PDE5A, ZNF226, RUNX1, RARRES2, IL1RN, HOXA10, PREX2, SPRR1A, PPP5C, LTB4R, PAPOLA, EFNA3, INPP5B, ACE, SMAD4, SLAMF7, CXCR4, PBXIP1,
RPS6KA2, ZFTRAF1, ENTPD1, NF1, FYB1, IL20RA, RSU1, PRB4, SPTBN1, TMEM144, TMT1A, DBP, EFNB3, TMEM53, RBFOX1, POU2F2, EMC3, TAGLN3, IGHG1, SCUBE3, TLK1, NDUFAF5, SMAD3, ZNF747, OCM2,
TMEM121, THAP3, ZNF280B, NOL10, NPTX1, SBF1, CLIP2, TFAP2A, ZMIZ2, RAB30, NEDD4L, GREB1, ACRV1, INTS1, TUBA3C, ELP6, TFF2, NFKBIB, AFAP1, NR4A2, GNG7, DVL3, COPZ2, RARA

Decreased expression (98):
- ABTB2 (ankyrin repeat and BTB domain containing 2)
- AIPL1 (AIP like 1 HSP90 co-chaperone)
- BICRA (BRD4 interacting chromatin remodeling complex associated protein)
- C11orf16 (chromosome 11 open reading frame 16)
- C19orf73 (chromosome 19 open reading frame 73)
- C21orf91 (chromosome 21 open reading frame 91)
- CA5BP1 (carbonic anhydrase 5B pseudogene 1)
- CACNA1H (calcium voltage-gated channel subunit alpha1 H)
- CAPN5 (calpain 5)
- CCT6B (chaperonin containing TCP1 subunit 6B)
- CES1 (carboxylesterase 1)
- CIDEB (cell death inducing DFFA like effector b)
- CLCF1 (cardiotrophin like cytokine factor 1)
- CMKLR2 (chemerin chemokine-like receptor 2)
- CNNM4 (cyclin and CBS domain divalent metal cation transport mediator 4)
- CNR2 (cannabinoid receptor 2)
- CTDP1 (CTD phosphatase 1)
- CTNNBIP1 (catenin beta interacting protein 1)
- CWF19L1 (CWF19 like cell cycle control factor 1)
- CYP17A1 (cytochrome P450 family 17 subfamily A member 1)
- CYP7B1 (cytochrome P450 family 7 subfamily B member 1)
- DAGLA (diacylglycerol lipase alpha)
- DIXDC1 (DIX domain containing 1)
- DPYS (dihydropyrimidinase)
- DUSP13B (dual specificity phosphatase 13B)
- DYSF (dysferlin)
- ERN2 (endoplasmic reticulum to nucleus signaling 2)
- ETAA1 (ETAA1 activator of ATR kinase)
- FARP2 (FERM, ARH/RhoGEF and pleckstrin domain protein 2)
- FKBP10 (FKBP prolyl isomerase 10)
- FLJ11710
- FRS2 (fibroblast growth factor receptor substrate 2)
- FURIN (furin, paired basic amino acid cleaving enzyme)
- GABRR2 (gamma-aminobutyric acid type A receptor subunit rho2)
- GALK1 (galactokinase 1)
- GPR87 (G protein-coupled receptor 87)
- H2AC16 (H2A clustered histone 16)
- H2BC10 (H2B clustered histone 10)
- H4C6 (H4 clustered histone 6)
- HDAC11 (histone deacetylase 11)
- HOXC5 (homeobox C5)
- HOXC8 (homeobox C8)
- HYI (hydroxypyruvate isomerase (putative))
- IDI2-AS1 (IDI2 antisense RNA 1)
- IL15RA (interleukin 15 receptor subunit alpha)
- INCENP (inner centromere protein)
- IRF6 (interferon regulatory factor 6)
- KCNMB4 (potassium calcium-activated channel subfamily M regulatory beta subunit 4)
- KCNQ3 (potassium voltage-gated channel subfamily Q member 3)
- KREMEN2 (kringle containing transmembrane protein 2)
- LAX1 (lymphocyte transmembrane adaptor 1)
- LDHB (lactate dehydrogenase B)
- LIG4 (DNA ligase 4)
- LOC390998
- LRRC23 (leucine rich repeat containing 23)
- LRRC37A2 (leucine rich repeat containing 37 member A2)
- LYZ (lysozyme)
- LZTS3 (leucine zipper tumor suppressor family member 3)
- MAB21L4 (mab-21 like 4)
- MBNL3 (muscleblind like splicing regulator 3)
- MED15 (mediator complex subunit 15)
- MUC3A (mucin 3A, cell surface associated)
- MVD (mevalonate diphosphate decarboxylase)
- NDE1 (nudE neurodevelopment protein 1)
- NDRG4 (NDRG family member 4)
- NIPAL2 (NIPA like domain containing 2)
- NR1H3 (nuclear receptor subfamily 1 group H member 3)
- PACS1 (phosphofurin acidic cluster sorting protein 1)
- PALM (paralemmin)
- PCDHB3 (protocadherin beta 3)
- PCDHGB5 (protocadherin gamma subfamily B, 5)
- PLEKHO2 (pleckstrin homology domain containing O2)
- POLL (DNA polymerase lambda)
- POMT2 (protein O-mannosyltransferase 2)
- PRPH (peripherin)
- PTPN14 (protein tyrosine phosphatase non-receptor type 14)
- RAD54L2 (RAD54 like 2)
- RASA2 (RAS p21 protein activator 2)
- REM1 (RRAD and GEM like GTPase 1)
- RNF122 (ring finger protein 122)
- SAMD9 (sterile alpha motif domain containing 9)
- SAYSD1 (SAYSVFN motif domain containing 1)
- SCGB2A2 (secretoglobin family 2A member 2)
- SECTM1 (secreted and transmembrane 1)
- SLC20A2 (solute carrier family 20 member 2)
- SLC9A1 (solute carrier family 9 member A1)
- SRPX (sushi repeat containing protein X-linked)
- TFDP3 (transcription factor Dp family member 3)
- TRIM21 (tripartite motif containing 21)
- UNC93B1 (unc-93B1 regulator of TLR signaling)
- USP27X (ubiquitin specific peptidase 27 X-linked)
- VPS33A (VPS33A core subunit of CORVET and HOPS complexes)
- XYLT2 (xylosyltransferase 2)
- ZIC3 (Zic family zinc finger 3)
- ZNF134 (zinc finger protein 134)
- ZNF480 (zinc finger protein 480)
- ZNF696 (zinc finger protein 696)
- ZSCAN26 (zinc finger and SCAN domain containing 26)
